Organism: Homo sapiens
Source: Harmonizome dataset Tahoe Therapeutics Tahoe 100M Perturbation Atlas
Set type: drug perturbation
Association: gene-drug perturbation associations by differential expression of gene following drug perturbation
Measurement: gene expression by RNA-seq

Increased expression (100):
ERBB2, NCOA3, ZMYND8, CEP250, LPP, LIMCH1, FBXL20, LASP1, THSD4, PARP14, CDK12, PRRC2B, VCP, SMYD3, NEDD4L, AGAP1, ANKRD11, ENAH, TBL1XR1, INTS6, STAT1, MYOF, SRCIN1, SP100, GRB10,
TRIO, HSPA5, RAD51B, PGK1, ITGA3, AHNAK, VEGFA, TRPS1, ADGRG6, FAM219A, HUWE1, PPP6R3, PTPRK, SMG1, SAMD12, EIF2AK2, EFNA5, MSI2, TMTC2, ANKRD36C, FNDC3A, FOXO3, ZHX2, KRT8, PTK2,
PLEKHG4B, HSPA8, NEBL, UBAP2L, SPTAN1, MYH9, ENO1, FAM168A, EEF2, RPS6KB1, HNRNPA2B1, DYNC1H1, MBNL2, FTH1, GNPDA1, GNB1, PLSCR1, KDM2A, RNF213, TBC1D8, KRT86, LARGE1, KRT18, FNDC3B, ARIH1,
HELZ, CEMIP, ASCC3, NCOA6, APPBP2, MARCHF6, DENND1A, KIAA1217, PRELID2, HIPK2, CCNY, PUM2, LARP4B, PACSIN2, DIP2C, NF1, OAS3, ADAR, UBR5, AGO2, EPAS1, MLPH, RIMS2, SLC22A23, KIF1A

Decreased expression (100):
RPL19, MT2A, RPL23, HMGCS1, PTMA, ITGA2, YWHAB, GAPDH, CALM1, HSP90AA1, RNF19A, S100A8, B2M, RPS6KA3, TSC22D2, SLC38A1, S100A9, NUCKS1, TMSB10, NAMPT, TPT1, PHLDB2, TAX1BP1, HSP90B1, RPL12,
RPS3, RPS8, TXNRD1, CALM2, KTN1, RPL9, CCNI, ARL6IP1, MYL12B, FTL, UGCG, RPS2, CBX3, TMEM165, SET, CD55, DSTN, RPL35A, PRR11, RPS19, STK17A, S100A14, ELL2, SERF2, GRB7,
PABPC1, PFDN4, MUCL1, SERPINB4, AREG, MIEN1, MARCKS, COX6C, RPS6, CENPF, NFKBIZ, SERPINB3, CFB, LRP1B, ARHGAP29, RPL32, DUSP6, OSMR, UQCRB, YBX3, NDUFV2, KAZN, ASPM, S100A7, COXFA4,
PERP, MUC6, HIF1A, S100A6, SERPINA3, TMEM41B, PIK3R3, UBXN4, TOP2A, RPS12, ARID5B, SPTSSA, RPS13, EIF1, SDC4, ELF3, CHCHD2, PTPRN2, BCAS1, ANKRD12, WWOX, NDRG1, SMIM14, WSB1, TRMT112

Set: Balsalazide (sodium hydrate)_BT-474
Balsalazide (sodium hydrate) perturbation in BT-474 cell line (Tahoe Therapeutics)
